Set: Panobinostat_NCI-H460
Species: Homo sapiens
Database: Harmonizome dataset Tahoe Therapeutics Tahoe 100M Perturbation Atlas
Description: Panobinostat perturbation in NCI-H460 cell line (Tahoe Therapeutics)
Set type: drug perturbation
Association: gene-drug perturbation associations by differential expression of gene following drug perturbation
Measurement: gene expression by RNA-seq

Increased expression (100):
- SPOCK1 (SPARC (osteonectin), cwcv and kazal like domains proteoglycan 1)
- TXNRD1 (thioredoxin reductase 1)
- TRIO (trio Rho guanine nucleotide exchange factor)
- GRAMD1B (GRAM domain containing 1B)
- FLNB (filamin B)
- GPRC5A (G protein-coupled receptor class C group 5 member A)
- PTGR1 (prostaglandin reductase 1)
- LIMCH1 (LIM and calponin homology domains 1)
- DYNC1H1 (dynein cytoplasmic 1 heavy chain 1)
- RTN4 (reticulon 4)
- MAP1B (microtubule associated protein 1B)
- CRIM1 (cysteine rich transmembrane BMP regulator 1)
- NAMPT (nicotinamide phosphoribosyltransferase)
- ERRFI1 (ERBB receptor feedback inhibitor 1)
- LAMC1 (laminin subunit gamma 1)
- ANXA1 (annexin A1)
- PTEN (phosphatase and tensin homolog)
- NHS (NHS actin remodeling regulator)
- MCL1 (MCL1 apoptosis regulator, BCL2 family member)
- SERPINB2 (serpin family B member 2)
- AKT3 (AKT serine/threonine kinase 3)
- ENAH (ENAH actin regulator)
- IGF1R (insulin like growth factor 1 receptor)
- CXCL8 (C-X-C motif chemokine ligand 8)
- KMT2C (lysine methyltransferase 2C)
- RAI1 (retinoic acid induced 1)
- NDRG1 (N-myc downstream regulated 1)
- IGF2BP3 (insulin like growth factor 2 mRNA binding protein 3)
- PCNX2 (pecanex 2)
- GALNT2 (polypeptide N-acetylgalactosaminyltransferase 2)
- CYP1B1 (cytochrome P450 family 1 subfamily B member 1)
- SPTBN1 (spectrin beta, non-erythrocytic 1)
- PRKCA (protein kinase C alpha)
- ITGB1 (integrin subunit beta 1)
- BMERB1 (bMERB domain containing 1)
- RABGAP1L (RAB GTPase activating protein 1 like)
- TBC1D8 (TBC1 domain family member 8)
- MGAT5 (alpha-1,6-mannosylglycoprotein 6-beta-N-acetylglucosaminyltransferase)
- ITGA6 (integrin subunit alpha 6)
- SAMD4A (sterile alpha motif domain containing 4A)
- SYT1 (synaptotagmin 1)
- MSN (moesin)
- MYH9 (myosin heavy chain 9)
- RERE (arginine-glutamic acid dipeptide repeats)
- COL4A6 (collagen type IV alpha 6 chain)
- VMP1 (vacuole membrane protein 1)
- NCOR2 (nuclear receptor corepressor 2)
- CUL4B (cullin 4B)
- PDGFA (platelet derived growth factor subunit A)
- CD44 (CD44 molecule (IN blood group))
- PICALM (phosphatidylinositol binding clathrin assembly protein)
- IL1RAP (interleukin 1 receptor accessory protein)
- SLC6A6 (solute carrier family 6 member 6)
- TNPO1 (transportin 1)
- TANC2 (tetratricopeptide repeat, ankyrin repeat and coiled-coil containing 2)
- LINGO2 (leucine rich repeat and Ig domain containing 2)
- SEMA3C (semaphorin 3C)
- PYGL (glycogen phosphorylase L)
- SLC20A1 (solute carrier family 20 member 1)
- PDE4B (phosphodiesterase 4B)
- ITPRID2 (ITPR interacting domain containing 2)
- ADAM23 (ADAM metallopeptidase domain 23)
- RARB (retinoic acid receptor beta)
- MMP16 (matrix metallopeptidase 16)
- COL8A1 (collagen type VIII alpha 1 chain)
- PSME4 (proteasome activator subunit 4)
- CNTN1 (contactin 1)
- ARL15 (ARF like GTPase 15)
- PIP5K1A (phosphatidylinositol-4-phosphate 5-kinase type 1 alpha)
- SEPTIN9 (septin 9)
- ALCAM (activated leukocyte cell adhesion molecule)
- RAB10 (RAB10, member RAS oncogene family)
- SPRED2 (sprouty related EVH1 domain containing 2)
- GPAT3 (glycerol-3-phosphate acyltransferase 3)
- ATP13A3 (ATPase 13A3)
- TUSC3 (tumor suppressor candidate 3)
- CARD16 (caspase recruitment domain family member 16)
- EDA (ectodysplasin A)
- ITGAV (integrin subunit alpha V)
- RASAL2 (RAS protein activator like 2)
- PID1 (phosphotyrosine interaction domain containing 1)
- NGLY1 (N-glycanase 1)
- NFIA (nuclear factor I A)
- PALM2AKAP2 (PALM2 and AKAP2 fusion)
- ASAP2 (ArfGAP with SH3 domain, ankyrin repeat and PH domain 2)
- AP1S3 (adaptor related protein complex 1 subunit sigma 3)
- DCBLD2 (discoidin, CUB and LCCL domain containing 2)
- PHLDA1 (pleckstrin homology like domain family A member 1)
- LRBA (LPS responsive beige-like anchor protein)
- ARID5B (AT-rich interaction domain 5B)
- ARHGEF12 (Rho guanine nucleotide exchange factor 12)
- FMNL2 (formin like 2)
- SSH2 (slingshot protein phosphatase 2)
- NQO1 (NAD(P)H quinone dehydrogenase 1)
- ZEB1 (zinc finger E-box binding homeobox 1)
- ABCC2 (ATP binding cassette subfamily C member 2)
- PLEC (plectin)
- ACTN1 (actinin alpha 1)
- ANKRD17 (ankyrin repeat domain 17)
- CHML (CHM like Rab escort protein)

Decreased expression (100):
PDE4D HSP90B1 HSPA5 CD55 CDH13 COL5A2 PDE3A PDE10A PITPNC1 P3H2 TPT1 GBE1 HSP90AA1 DPP10 PLCB1 RPLP1 NALF1 PTMA FN1 PRKN PSD3 ZC3HAV1 RPS6 VIM CALR
RPS8 SLC39A8 FTL NT5C2 GAPDH TMSB10 BASP1 CHL1 NRCAM RPS24 ADGRD1 PCBP3 SQSTM1 RPL26 RPL37A SMYD3 RPL31 WARS1 DHRSX RPL35A RPL12 PRELID2 CTNND2 RPS12 LSAMP
RPL23 RASSF8 CANX PTPRM RPS19 IMMP2L SERPINE2 SLC2A13 P4HB ANTXR1 RPL34 RPS23 PDIA4 PTPN12 ARL6IP1 RPLP0 BCAS3 FNDC3A MAP7 TFPI GNAS KIAA0825 RPL19 NUCKS1 TTC28
PRKAA2 SMOC1 SLC7A2 RPL9 EIF1 SLC44A1 AREG IFIT3 CDH11 CUX1 WSB1 RPS27A MDM2 RPS27 RPS25 CAMTA1 RPL37 RPLP2 RPL11 FTH1 CNOT2 SEMA3D RBM39 CALM1 DOCK4
